Organism: Homo sapiens
Source: Harmonizome dataset LINCS L1000 CMAP CRISPR Knockout Consensus Signatures
Set type: gene perturbation
Association: gene-gene associations by differential expression of gene A following perturbation of gene B
Measurement: gene expression by L1000 assay

Increased expression (250):
MX1, IFI44L, CASP10, IFI27, DAPK1, POLG2, HMGCS1, IFI6, IFIT1, LGALS3BP, IL13RA2, HERC6, IFI44, BCHE, CDK5RAP3, MAGED1, NIBAN1, TNFSF10, CDH3, RRBP1, KRT14, LIPG, GSTA4, IRF9, OAS2,
AGR2, SLIT2, OAS3, MX2, SFTPB, WASL, SSX1, GSPT2, SPATA20, TYMP, ENO2, RELB, DYNC1LI2, PRKAR1A, XAF1, PGC, SNX11, CXCL10, GALC, PNMA2, PGGHG, CCDC47, MSN, ISG15, LY6E,
AKR1B10, GPRC5A, PCDH9, ITGAL, EIF4G1, KLK11, DEGS1, DPYD, SLC6A15, MLLT11, LGALS8, GOLIM4, TM9SF3, MIA, IFITM1, FEZ1, PRUNE2, IFIT3, GEM, NFAT5, GNAS, KDM5A, TRIM22, S100A10, AIM2,
PRKCB, RALGDS, TLK2, SOBP, LAMC2, GOLGA8H, TENT5A, A2M, FCER1G, COL9A2, STAT1, PTP4A3, ZC3H11A, ITGB4, CLEC2B, OAS1, SMARCC2, CD70, EXOC7, GATA6, STK26, NFATC3, HEATR1, GNA11, COL4A6,
RCAN2, COL4A2, SIDT2, DROSHA, SLCO1B3, PTCH1, OGT, ZNF589, RBCK1, APOD, KPNB1, KHSRP, SPINK2, BCL3, BST2, MMP14, CYP2B6, CST3, ITPK1, MAOB, CHP1, GAB2, UBE3B, TUBB2B, MICALL1,
NCOR2, LAPTM4B, IL2RG, LCP2, TSPAN8, BRD2, KLF13, AP1G2, USP18, ZBTB35, SRRM2, BEX1, S100A11, PNKP, PCP4, TMEM176B, SOD3, SNRNP70, LUC7L3, IFIT5, PARP12, CELF2, SEMA4D, RAD23B, ADCY7,
ELP1, SP110, VIM, MGP, RXRA, PKD1P1, INPPL1, MFHAS1, DHX40, IFI35, NSMF, IGHMBP2, CHST11, KCTD12, DAPK3, PAK1, RBPMS, CAMKK2, LAMC1, SDC3, SNX7, MKNK1, TENM1, FGFBP1, IRF4,
SMAD7, ARAP1, TIMP1, PTGER4, ALOX5AP, NEK9, CD163, TRAPPC3, MED13, REC8, JAM3, USP32P2, SEPTIN9, KCNMB1, SOX4, HSPB8, CD8A, CNPY3, TAP2, FN1, REEP1, CD151, PTGIS, AMDHD2, EGR1,
MINK1, ACTB, SULT1C2, RPRD2, TRIM37, WARS1, SPEN, ITGA3, MYOF, RNF167, PSMB8, AMPH, PMP22, ABCC5, NFIC, SEC31B, NPIPA1, NDRG4, NOTCH2, LRP4, H2BC12, CDC42EP3, MBL2, NUCKS1, TENM3,
C2CD5, ESF1, FNBP1, CHST2, ADA, CX3CR1, NCKAP1L, ITGA7, CMTR1, MAZ, ALDH3A2, MOAP1, RTP4, IGF2R, PCBD1, SNX10, LRRC59, CES1, NT5C, ENPP2, GALNT2, CALCOCO2, IFI16, G6PD, CTSE

Decreased expression (250):
CXCL12 RGCC CA2 CRISP3 ID1 HBB ADIRF LXN KRT19 MRPS16 CLC TFRC CPE S100P S100A9 SCGB2A1 HSD11B2 ANO10 TCIM MBD1 HBD EPCAM TNNT1 GPX1 KRT23
MT1F PDE4B PCK1 LMO2 EMX2 ADGRL4 GNG11 DAXX DNMT3A SGK1 LOX PRKAR2B IL1R1 SLC38A2 NDN MT1M THBS1 CFD S100A8 MAL DUSP1 CLDN8 PLA2G4A GRB7 ARNT2
AGTR1 AREG CHEK2 CRABP2 TNFAIP6 CLDN10 LEFTY1 CRIP2 TCL1A ATF3 EFEMP1 MT1G CDC20 HMGA1 AKR7A2 ALOX5 SCGB1D2 GREM1 GJA1 SCNN1A MAP7 IDH2 ANPEP MT1HL1 ID3
CITED2 MS4A3 PERP TMEM14B HAT1 TMEM50B RCAN1 ABHD5 BTF3P11 CD40 ELANE UGT2B28 HIGD1A DCXR PITX3 NT5E GDF15 GRAMD1C PALMD PDCD10 SLC22A4 BANK1 FTH1 SLCO4A1 FABP4
NR4A2 CAMK2N1 NDUFB5 VAMP8 KRT8 MT1H PDLIM5 RTN2 MYBL1 DAB2 F3 PEX11A CKS2 MT1E PRKD3 TEK ATP8B1 FST TAL1 EEF1E1 TMSB15A CLU GULP1 SPINT1 HSPA4
PIK3CA GMNN PF4 SSPN TPM4 NEBL CREM H1-2 EIF2S3 MT1X SLC6A8 ZNF331 PPP2R3C DEFB1 LYZ DCN COL10A1 SLC1A1 ODC1 CLDN7 FAM114A1 EIF5A MME PDZK1 RARRES1
PDK4 MOSPD1 LRP2 EVI2A ALDOA RPS6KA2 KRT20 MB MLF1 LSM3 DEFA4 OIP5 TFPI SNRPG GSTM3 PHLDA1 UBE2E3 HCRT ASB13 POLR2G EEF1A2 CYBA SERPINA1 GUSBP3 CCNB2
SCGB2A2 TSPYL5 CIB1 LAGE3 SLC4A4 PPIF SIK1 EPS8L1 DOCK4 PSCA WNT5A MAP3K5 FNBP1L SLC17A5 PSMA7 TMT1A PPBP KLF11 MMP11 GRAMD2B MT2A LUM CD59 IFRD2 NGRN
MAMLD1 HHEX GINS1 MEF2C SDC4 UBAC1 BEX4 RGS13 KRT13 NNMT TMEM158 ADAMTS5 CREB3 AP2S1 NPY1R TFDP1 SLC4A1 THY1 SKAP2 ALAS2 BBOX1 SLC44A4 GAS1 DYNLT1 CLIC2
PRKRA MYBL2 GINS2 TBL1XR1 STX7 CDH16 RGS10 VCAM1 PAH TBC1D9 PTTG1 CAPN1 ALB MSR1 NFE2L2 OSER1 LPAR1 DSCC1 MYH2 TOX3 RPS5 BLNK DCK RAB13 EPYC

Gene set: TRIB2
tribbles pseudokinase 2. This gene encodes one of three members of the Tribbles family. The Tribbles members share a Trb domain, which is homologous to protein serine-threonine kinases, but lacks the active site lysine and probably lacks a catalytic function. The Tribbles proteins interact and modulate the activity of signal transduction pathways in a number of physiological and pathological processes. This Tribbles member induces apoptosis of cells mainly of the hematopoietic origin. It has been identified as a protein up-regulated by inflammatory stimuli in myeloid (THP-1) cells, and also as an oncogene that inactivates the transcription factor C/EBPalpha (CCAAT/enhancer-binding protein alpha) and causes acute myelogenous leukemia. Alternatively spliced transcript variants have been found for this gene. [provided by RefSeq, Mar 2009] (NCBI Entrez Gene Database, 28951)
Link: https://ncbi.nlm.nih.gov/gene/28951
